Organism: Mus musculus
Source: Enrichr library Disease Perturbations from GEO
Set type: genes differentially expressed in disease samples or models against controls
Resource: http://www.ncbi.nlm.nih.gov/geo/

Up-regulated or higher (242):
Ca2, Ogn, Cox4i1, Dcn, Ier3, Capns1, Dcpp2, Col2a1, Hmgn2-ps1, Csrp1, Rps16-ps2, Atp5mc3, Nr4a1, Actg1, Elovl4, Gm12508, Tspan13, H19, Vdac3, Tagln, Gm8225, Gm5805, Wfdc2, Fblim1, Morf4l1,
Slc25a4, Ccn2, Rplp0, Serpinh1, Arg1, Txnip, Anp32b, Slc38a1, Ncald, Naa20, Glipr1, Rpl14-ps1, Oaz1, Gm10269, Paics, LOC630855, Cald1, Pla2g4a, Smim14, Col6a2, Rps6-ps2, Idh1, Oaz1-ps, BC094435, Rgs2,
Ccnd1, Serpine1, Mup7, Myadm, Wap, Ctla2a, Rps28, Tbrg1, Tmsb4x, Actb, Gm5643, 2700079J08Rik, Psmb4, Saa1, Mcm7, Fxyd3, Lap3, Eef1a1, Gcsh, Fa2h, Ndufb7, Rpl39, Copa, Rps27l, Nudt21,
Nutf2, Hspb1, Rpl18, Maged1, Itm2a, Mdk, Plagl1, Trf, Rps7, Acaa1b, Slc12a2, Rpl17-ps10, Rpl31-ps17, Egln3, Igfbp2, Rpl26, Kcnn4, Csn2, Hint1, Rps23, Rps27a, Gnpat, Gm10268, Csrp2, Anapc5,
Emid1, Rpl10a, Apoe, Igkv6-23, Dcpp1, Deptor, Rpl22l1, Acot1, Lsm4, Got2, Rexo2, Mcm4, Cdc20, Srebf1, Col5a1, Mt2, Comp, Rpl11, Peg3, Ate1, 2310065H11Rik, Meg3, Tceal8, Rpl38, Csprs,
Tmem223, Fos, Pf4, Sfmbt2, Elovl6, Srp54a, Tmem184c, Ctbp2, Rps18-ps6, Rpl13a, Pcolce, Phlda1, Ppia, Myl9, Rpl36a, Snx17, Col3a1, Hsp90ab1, Snrpe, Ppic, Ero1a, Nucleolin, Mup5, Igfbp5, Saa2,
Nsmce4a, Igkv8-30, Mgp, Fgfr2, Erdr1x, Rpl6, Rbbp9, Tmed3, Sub1, Kars1, Actg2, Ahsa1, Tomm20, Tram1, Dynll2, Tpt1, Rpl27a, Tuba1a, Atxn10, Col9a1, Cnn3, Eif5a, Uba52, Fnta, Nap1l1,
Plac1, Gpr15lg, Gadd45g, Naxd, Thbs1, Tpm2, Pnpla8, Dap3, Cstf2t, Dusp1, Btg2, Acta1, Serpinb6a, Ubb-ps, Ndufa13, Rpl7a, Hnrnpul1, Clk1, Cdt1, Ucp2, Rpl13, Ccn1, Eif3g, Echdc1, Rpsa,
Rpl36, Mtif2, Cfdp1, Rps29, Rpl19, Saa3, Acta2, Igh-VJ558, Nfix, Nme2, Slc29a1, Tubb5, Gdpd3, Rplp1, Atp1a2, Romo1, Rps2, Scd1, Elovl5, Psma6, Ddb1, Il33, Noazfp, Slpi, Rps3a1,
Mcm5, Sparc, Rps25, Rps14, Dtd1, Rpl3, Picalm, Tpm1, Rin2, Vcp, Lox, Selenop, Rpl23a, Tfpi2, Rps6ka1, Fsaf1, H1f2

Down-regulated or lower (358):
Abcg2 Abhd5 Acadm Acly Aco2 Acp5 Acsl1 Actr2 Adam9 Agrn Akt1 Aldoa Anxa2 Anxa4 Arl5a Arl6ip5 Arpc2 Asns Ass1 Atp11a Atp1b3 Atp5f1a Atp5f1c Atp6ap2 Atp6v1a
Atp6v1c2 Atp6v1f Atp6v1g1 Aup1 Bag1 Basp1 Bhlhe40 Bid Bkgd Bnip3 Bsg Btg1 C3 C4b Ca3 Ca6 Capg Capza1 Cav1 Cav2 Cd14 Cd24a Cd68 Cd81 Cd9
Cdc123 Ceacam1 Cebpb Cfd Chi3l1 Clca2 Cldn7 Clint1 Clptm1l Clu Col18a1 Cox7a2 Cox7a2l Coxfa4 Cp Cpe Creg1 Crip1 Csde1 Csn1s2b Csn3 Cst3 Cst6 Cstb Ctnnb1
Ctps1 Ctsa Ctsb Ctsc Ctsd Ctsl Ctss Ctsz Cul1 Cyba Cyc1 Cytip Dazap2 Dbi Dcxr Ddx17 Dennd11 Dhx15 Dstn Dusp6 Dynll1 Ebp Ecm1 Eef1e1 Eef1g
Egr1 Eif2s3x Eif3k Eif4b Elf5 Emc3 Emg1 Emp1 Epb41l4a Epcam Eras Erh Etfrf1 Fabp3 Fam162a Fam3c Fasn Fkbp1a Fth1 G0s2 Gapdh Gatd3a Gldc Glul Glycam1
Cycs Gm12191 Gm16374 GM19558 GM20253 Gm2710 GM3601 Gm4076 Gm6793 Gm9790 Gphr Gpi1 Gpnmb Gpr137b-ps Gps1 Gpx1 Gpx4 Grcc10 Gsta4 Gstp1 Gtf3a H2ax H3f3a H3f3b H3f5
Hacd3 Hba-a2 Hbb-b1 Hebp1 Hexb Hibadh Hk2 Hnrnpf Hnrnpl Hnrnpu Hp Hsd17b12 Hsp90b1 Hspa1b Hspa5 Dap Idh3b Ifitm3 Igfbp4 IL1F9 Irx3 Isg20 Jagn1 Jund Kctd12
Kdm3a Klk1 Klk6 Klk7 Kpna2 Kras Krt19 Krt6a Krt6b Krt7 Krt8 Lalba Lcn2 Ldha Ldhb Lgals3 Lilrb4a LOC100504949 Lpl Lrg1 Ltf Ly6a Lyz1 Lyz2 M6pr
Mad2l1 Mapre1 Mbnl1 Mcts1 Mdh1 Mfge8 Mgst1 Mif Mki67 Mmp12 Mmp13 Mpc1 Mrpl12 Pip Mtap Mtm1 Mtpn Muc15 Mucl1 Naca Ndufa2 Ndufa5 Ndufa6 Ndufa8 Ndufa9
Ndufs2 Neat1 Nfe2l2 Nfs1 Nhsl1 Myc Nop10 Nop56 Nupr1 Orm1 Oxct1 Pbk Pcbp1 Pclaf Pdia3 Perp Pfdn2 Pfkl Pgam1 Pgd Ggt1 Pgk1 Pigr Pkm Pla2g7
Plekhb1 Pmepa1 Polr2k Ppp4r2 Prol1 Psat1 Psma2 Psmb7 Psme2 Ptcd3 Pygb Pygl RAB1 Rab18 Rab5if Rab7 Rack1 Rbck1 Rbm3 Rbm39 Rbp1 Rnaset2a Rnf145 Rnf149 Rpa3
Rpl17-ps9 Rpl31 Rpn1 Rps15 Rps15a Rps27rt Rps3 Rps5 Rtraf S100a10 S100a11 S100a6 S100a8 S100a9 Cd36 Scd2 Scgb1b27 Scgb2b27 Sdc1 Sdcbp Serbp1 Serinc3 Serping1 Set Sfrp2
Sftpd Spp1 Shisa5 Siva1 Skap2 Slc28a3 Slc50a1 Smc2 Snord47 Snrnp27 Snrpb Snrpd2 Snrpg Snu13 Snx5 Sod2 Xdh Sparcl1 Mucl2 Srgn Srp14 Suclg2 Sulf2 Sumo2 Taldo1
Tank Tcf19 Tcp1 Tfrc Tgm2 Timcc Tkt Tmem165 Tmem176a Tmem176b Tmsb10 Tpi1 Trib3 Trp53inp2 Tspo Ttpa U2af1 Ube2e1 Ube2f Ubxn2a Uqcrfs1 Uqcrh Vamp8 Vdac2 Vim
Vps4b Wdr87 Wfdc12 Xist Xpot Ybx3 Zc3h15 Zranb2

Gene set: Breast cancer DOID-1612 mouse GSE24594 sample 616
Study: GSE24594
